Organism: Homo sapiens
Source: Harmonizome dataset LINCS L1000 CMAP Signatures of Differentially Expressed Genes for Small Molecules
Set type: small molecule perturbation
Association: gene-small molecule associations by differential expression of gene following small molecule perturbation
Measurement: gene expression by L1000 assay

Increased expression (68):
- LTF (lactotransferrin)
- NTS (neurotensin)
- COL6A3 (collagen type VI alpha 3 chain)
- CLU (clusterin)
- PRF1 (perforin 1)
- P4HTM (prolyl 4-hydroxylase, transmembrane)
- CXCL2 (C-X-C motif chemokine ligand 2)
- KRT14 (keratin 14)
- ANGPT1 (angiopoietin 1)
- FYB1 (FYN binding protein 1)
- TCTA (T cell leukemia translocation altered)
- NES (nestin)
- TCIM (transcriptional and immune response regulator)
- TNC (tenascin C)
- NAMPT (nicotinamide phosphoribosyltransferase)
- ZEB2 (zinc finger E-box binding homeobox 2)
- EIF1AY (eukaryotic translation initiation factor 1A Y-linked)
- SLPI (secretory leukocyte peptidase inhibitor)
- NQO2 (N-ribosyldihydronicotinamide:quinone dehydrogenase 2)
- CA12 (carbonic anhydrase 12)
- GPM6A (glycoprotein M6A)
- ADGRE5 (adhesion G protein-coupled receptor E5)
- TRBC1 (T cell receptor beta constant 1)
- TENT5A (terminal nucleotidyltransferase 5A)
- GSTA4 (glutathione S-transferase alpha 4)
- CXCL13 (C-X-C motif chemokine ligand 13)
- SELL (selectin L)
- SLC7A11 (solute carrier family 7 member 11)
- 1060P11.3
- H2AZ1 (H2A.Z variant histone 1)
- S100A11 (S100 calcium binding protein A11)
- GPATCH8 (G-patch domain containing 8)
- IL2RB (interleukin 2 receptor subunit beta)
- UBE2S (ubiquitin conjugating enzyme E2 S)
- SLA (Src like adaptor)
- KYNU (kynureninase)
- PDLIM1 (PDZ and LIM domain 1)
- S100A9 (S100 calcium binding protein A9)
- TUBB2A (tubulin beta 2A class IIa)
- MSX1 (msh homeobox 1)
- GZMB (granzyme B)
- DSP (desmoplakin)
- BCL11A (BCL11 transcription factor A)
- ADAMTS5 (ADAM metallopeptidase with thrombospondin type 1 motif 5)
- RNASE4 (ribonuclease A family member 4)
- EDNRB (endothelin receptor type B)
- ENPP2 (ectonucleotide pyrophosphatase/phosphodiesterase 2)
- CXCL5 (C-X-C motif chemokine ligand 5)
- AIM2 (absent in melanoma 2)
- TLR4 (toll like receptor 4)
- HNMT (histamine N-methyltransferase)
- ME1 (malic enzyme 1)
- KRT23 (keratin 23)
- TFPI (tissue factor pathway inhibitor)
- ADCY7 (adenylate cyclase 7)
- RARRES1 (retinoic acid receptor responder 1)
- ITK (IL2 inducible T cell kinase)
- IKZF1 (IKAROS family zinc finger 1)
- PTX3 (pentraxin 3)
- CHI3L2 (chitinase 3 like 2)
- ALOX5AP (arachidonate 5-lipoxygenase activating protein)
- TMEM147 (transmembrane protein 147)
- ELP1 (elongator acetyltransferase complex subunit 1)
- IMPA2 (inositol monophosphatase 2)
- SLC27A2 (solute carrier family 27 member 2)
- SFN (stratifin)
- ACSL1 (acyl-CoA synthetase long chain family member 1)
- KLF9 (KLF transcription factor 9)

Decreased expression (48):
- ZNF395 (zinc finger protein 395)
- HSPA2 (heat shock protein family A (Hsp70) member 2)
- JCHAIN (joining chain of multimeric IgA and IgM)
- CPE (carboxypeptidase E)
- CDC50B (cell division cycle 50 P4-ATPase accessory subunit B)
- CD9 (CD9 molecule)
- AGPAT5 (1-acylglycerol-3-phosphate O-acyltransferase 5)
- IGLL3P (immunoglobulin lambda like polypeptide 3, pseudogene)
- BHLHE41 (basic helix-loop-helix family member e41)
- TXNDC9 (thioredoxin domain containing 9)
- HBB (hemoglobin subunit beta)
- EIF5 (eukaryotic translation initiation factor 5)
- STK10 (serine/threonine kinase 10)
- PXDN (peroxidasin)
- CXCL14 (C-X-C motif chemokine ligand 14)
- CA2 (carbonic anhydrase 2)
- G0S2 (G0/G1 switch 2)
- HLA-DQB1 (major histocompatibility complex, class II, DQ beta 1)
- PDGFRL (platelet derived growth factor receptor like)
- IGL (immunoglobulin lambda locus)
- SCG5 (secretogranin V)
- H4C3 (H4 clustered histone 3)
- APP (amyloid beta precursor protein)
- THBS1 (thrombospondin 1)
- XIST (X inactive specific transcript)
- FZD6 (frizzled class receptor 6)
- FRZB (frizzled related protein)
- FBXO21 (F-box protein 21)
- DKK3 (dickkopf Wnt signaling pathway inhibitor 3)
- H2BC8 (H2B clustered histone 8)
- ROBO1 (roundabout guidance receptor 1)
- ITM2B (integral membrane protein 2B)
- GAGE3
- SFRP4 (secreted frizzled related protein 4)
- ASPN (asporin)
- COL10A1 (collagen type X alpha 1 chain)
- PSPH (phosphoserine phosphatase)
- PKP2 (plakophilin 2)
- SLC38A1 (solute carrier family 38 member 1)
- CMAS (cytidine monophosphate N-acetylneuraminic acid synthetase)
- ADGRG6 (adhesion G protein-coupled receptor G6)
- COL11A1 (collagen type XI alpha 1 chain)
- EIF5B (eukaryotic translation initiation factor 5B)
- CADM1 (cell adhesion molecule 1)
- H2BC5 (H2B clustered histone 5)
- PPP1R3C (protein phosphatase 1 regulatory subunit 3C)
- MMP3 (matrix metallopeptidase 3)
- COMP (cartilage oligomeric matrix protein)

Gene list: BRD-K98519396_NP-010155_HEPG2_6.0_h_10.0_um
